Organism: Homo sapiens
Source: Harmonizome dataset Tahoe Therapeutics Tahoe 100M Perturbation Atlas
Set type: drug perturbation
Association: gene-drug perturbation associations by differential expression of gene following drug perturbation
Measurement: gene expression by RNA-seq

Increased expression (100):
AKAP12, HSP90AB1, PDE4D, MDGA2, RAD51B, IMMP2L, ERRFI1, MCL1, TPM3, FMNL2, ITPR2, PITPNC1, KTN1, TXNRD1, DST, HNRNPA2B1, EXOC4, GBE1, PRKCE, ZFAND3, EIF4G3, PRELID2, RPS12, ZCCHC7, AGAP1,
WWOX, ATXN1, RPS3, ATP11A, ZSWIM6, HIVEP2, KCNMA1, BTBD9, DNAJC5, TPM2, TANC2, MYH9, RPS17, THSD4, AEBP2, HOMER1, RPS2, BRD2, NPM1, AFF3, NHS, FBXO11, SND1, SIPA1L1, AKT3,
VMP1, RIMS2, NFAT5, SVIL, HERC4, DOCK5, GAPDH, INTS6, EXT1, BNIP3L, YAP1, NRG1, PTPRN2, GRAMD1B, PCBP2, MACF1, EIF3A, PPFIBP1, RPS8, RPS10, CMIP, CAPRIN2, HDAC4, MAP4K4, RPL3,
BICD1, SBF2, ANKRD11, ELL2, AKAP13, IGF1R, RERE, EIF4G2, UBR5, HSPA8, ERC1, RICTOR, CUX1, SHB, NRDC, YBX1, SET, GOLGB1, BMERB1, CSGALNACT1, AKAP9, MYO10, SMAD3, MTHFD1L, UAP1

Decreased expression (100):
- TFPI2 (tissue factor pathway inhibitor 2)
- PTMA (prothymosin alpha)
- PHLDB2 (pleckstrin homology like domain family B member 2)
- MYL12B (myosin light chain 12B)
- SCD (stearoyl-CoA desaturase)
- RPL35A (ribosomal protein L35a)
- CAPZA1 (capping actin protein of muscle Z-line subunit alpha 1)
- YWHAB (tyrosine 3-monooxygenase/tryptophan 5-monooxygenase activation protein beta)
- MYL12A (myosin light chain 12A)
- ARPC2 (actin related protein 2/3 complex subunit 2)
- TOP2A (DNA topoisomerase II alpha)
- LOC102724023 (glutamine amidotransferase class 1 domain containing 3B)
- MKI67 (marker of proliferation Ki-67)
- KHDRBS1 (KH RNA binding domain containing, signal transduction associated 1)
- KDM3A (lysine demethylase 3A)
- IGF2 (insulin like growth factor 2)
- HSP90B1 (heat shock protein 90 beta family member 1)
- KPNB1 (karyopherin subunit beta 1)
- RAB7A (RAB7A, member RAS oncogene family)
- GNAS (GNAS complex locus)
- NUCKS1 (nuclear casein kinase and cyclin dependent kinase substrate 1)
- NAP1L1 (nucleosome assembly protein 1 like 1)
- SMC4 (structural maintenance of chromosomes 4)
- DEK (DEK proto-oncogene)
- H3-3B (H3.3 histone B)
- OSMR (oncostatin M receptor)
- SGO2 (shugoshin 2)
- PABPC1 (poly(A) binding protein cytoplasmic 1)
- ARL6IP1 (ARL6 interacting reticulophagy regulator 1)
- TPI1 (triosephosphate isomerase 1)
- TUBA1C (tubulin alpha 1c)
- EGR1 (early growth response 1)
- PHIP (PHIP subunit of CUL4-Ring ligase complex)
- EIF1 (eukaryotic translation initiation factor 1)
- MIS18BP1 (MIS18 binding protein 1)
- ACTG1 (actin gamma 1)
- TPX2 (TPX2 microtubule nucleation factor)
- TPM4 (tropomyosin 4)
- VDAC1 (voltage dependent anion channel 1)
- NCOA7 (nuclear receptor coactivator 7)
- VIM (vimentin)
- RPL11 (ribosomal protein L11)
- CAVIN1 (caveolae associated protein 1)
- KMT2A (lysine methyltransferase 2A)
- ATP5F1B (ATP synthase F1 subunit beta)
- HLA-B (major histocompatibility complex, class I, B)
- TPT1 (tumor protein, translationally-controlled 1)
- SRP72 (signal recognition particle 72)
- CENPF (centromere protein F)
- NIPBL (NIPBL cohesin loading factor)
- POLR2A (RNA polymerase II subunit A)
- STAT1 (signal transducer and activator of transcription 1)
- RPLP0 (ribosomal protein lateral stalk subunit P0)
- SBNO1 (strawberry notch homolog 1)
- ZFR (zinc finger RNA binding protein)
- H1-0 (H1.0 linker histone)
- IFIH1 (interferon induced with helicase C domain 1)
- G2E3 (G2/M-phase specific E3 ubiquitin protein ligase)
- AHCYL1 (adenosylhomocysteinase like 1)
- VCL (vinculin)
- TAS2R14 (taste 2 receptor member 14)
- GOSR1 (golgi SNAP receptor complex member 1)
- NCAPD2 (non-SMC condensin I complex subunit D2)
- ABCA1 (ATP binding cassette subfamily A member 1)
- GSTP1 (glutathione S-transferase pi 1)
- ERO1A (endoplasmic reticulum oxidoreductase 1 alpha)
- S100A6 (S100 calcium binding protein A6)
- UBB (ubiquitin B)
- EML4 (EMAP like 4)
- THOC2 (THO complex subunit 2)
- PLEKHA5 (pleckstrin homology domain containing A5)
- HMGA1 (high mobility group AT-hook 1)
- PRKRIP1 (PRKR interacting protein 1)
- COPB2 (coat protein complex I subunit beta 2)
- SLC25A36 (solute carrier family 25 member 36)
- PRR11 (proline rich 11)
- HP1BP3 (heterochromatin protein 1 binding protein 3)
- FNBP4 (formin binding protein 4)
- ASPM (assembly factor for spindle microtubules)
- NOP58 (NOP58 ribonucleoprotein)
- SMARCC1 (SWI/SNF related BAF chromatin remodeling complex subunit C1)
- CAP1 (cyclase associated actin cytoskeleton regulatory protein 1)
- TMEM165 (transmembrane protein 165)
- CALM2 (calmodulin 2)
- ZBTB35 (zinc finger and BTB domain containing 35)
- FSCN1 (fascin actin-bundling protein 1)
- R3HDM1 (R3H domain containing 1)
- SMCHD1 (structural maintenance of chromosomes flexible hinge domain containing 1)
- BSG (basigin (Ok blood group))
- LMNA (lamin A/C)
- KIF2C (kinesin family member 2C)
- ADGRG6 (adhesion G protein-coupled receptor G6)
- MAP3K2 (mitogen-activated protein kinase kinase kinase 2)
- NABP1 (nucleic acid binding protein 1)
- IMMT (inner membrane mitochondrial protein)
- CRK (CRK proto-oncogene, adaptor protein)
- NAMPT (nicotinamide phosphoribosyltransferase)
- AP2B1 (adaptor related protein complex 2 subunit beta 1)
- RBM25 (RNA binding motif protein 25)
- RAD21 (RAD21 cohesin complex component)

Gene list: Clotrimazole_NCI-H23
Clotrimazole perturbation in NCI-H23 cell line (Tahoe Therapeutics)
